Gene set: CPC006 VCAP 6H-vorinostat-10.0
Species: Homo sapiens
Database: Enrichr library LINCS L1000 Chem Pert
Set type: genes differentially expressed after treatment with a drug or compound
Resource: https://clue.io/

Up-regulated or higher (225):
A4GALT, ABCA5, ABCA6, ABCC6, ABCC8, ACAD8, ACRV1, ADAMTS7, ADCYAP1, ADH5, AHCYL2, AKAP17A, AKAP9, AKR1C2, ALAD, ALAS1, ALDH7A1, AMDHD2, AMT, ANGEL2, ANGPTL2, ANK2, ANKRA2, APIP, APLNR,
APLP1, APOE, ARF3, ARHGAP11A, ARHGAP28, ARHGAP33, ARHGAP35, ARID1A, ARL4C, ARTN, ASIC2, ASIP, ATAD2, ATF4, ATXN2L, AURKA, B9D2, BABAM2, BEST2, BICC1, BMP15, BZW1, C10orf95, C11orf71, C1QA,
C1QB, C6orf120, C6orf62, C9orf40, CA12, CACNA1D, CACNG4, CACNG5, CALCRL, CALM3, CAMK2B, CAMSAP1, CAPN9, CCDC144A, CCDC59, CCNA1, CCNA2, CCND2, CCR1, CCR9, CD1A, CD44, CD8B, CD93, CDKN1C,
CDO1, CEP170, CEP68, CEP72, CFH, CHIT1, CHMP6, CLEC16A, CLU, COCH, COL11A2, COL18A1, COL1A1, COPS7B, COPS8, COPZ2, COQ8A, CREM, CRH, CRISP1, CRLF3, CRYGA, CTBP1, CYP2U1, DAG1,
DCHS2, DCLK1, DHRS12, DICER1, DKC1, DMTN, DNAH3, DNASE1L3, DNMT3L, DPM2, DPT, DVL1, DYNLL1, EIF2D, EN1, ENSA, EPB41L1, EPHA3, EPS8L1, ERBB3, ESRRA, ETAA1, EXOG, FAM174C, FAM182B,
FBXO9, FKBP3, FOXC2, FOXO4, GADD45A, GHR, GLP2R, GNAI3, GNAQ, GOLGA1, GPAA1, GRTP1, GSC2, GSTM1, GTF2E2, GTSE1, GYPA, H2AX, HES1, HNF4G, HNRNPA3, HSPH1, HTR5A, IGFBP1, ISOC1,
ITGB3, ITGB4, JMJD7, KIF15, KIR3DL1, KRT10, LAMA3, LAP3, LDAH, LEPR, LOC100287387, MAP2K5, MAP3K4, MAPKAPK5, MELK, MIA2, MLLT11, MYNN, NABP1, NFIB, NOTCH1, NPAS2, NPHP4, NPM1, NPM3,
NPTN, NPY, NR2F6, NRG1, NUDCD3, P4HTM, PATJ, PLEKHJ1, PLS1, PMPCA, PNLIPRP2, POU3F2, PPIL2, PRCP, PRDM16, PRKCQ, PRSS53, PTK2B, PTPRF, RAB3GAP2, RARB, RASA1, RBM48, RETREG2, RPS6KA1,
SLC35F6, SPAG7, ST3GAL6, STUM, TCP10L3, TEDC2, TEX41, TJP1, TLL2, TMEM97, TRIM2, VCAM1, VWA7, WASHC3, ZC3H7B, ZNF451, ZNF586, ZNF821, ZNF83, ZNF862, ZNF91, ZWILCH, ZWINT, ZXDB, ZXDC

Down-regulated or lower (180):
AASDHPPT ACSBG1 ACSL5 ACTR2 ACTR5 ACVR1 ADD3 ADSL AGER AGK AKT1 ALX3 ANXA2P3 APAF1 APC2 APOBEC1 APOBEC3G ARHGEF12 ARHGEF17 ARHGEF40 ARL3 ASB1 ASB9 ASGR1 ASPN
ATP2A3 ATP2C1 ATP5PO ATP9A ATRX ATXN1 AUH AURKA B3GALT1 BAZ2A BECN1 BMP4 BPHL BRD3OS C1QBP CADM4 CALML3 CARS2 CASP3 CBLB CCL17 CCNC CCNT2 CD24 CD7
CDV3 CENPF CEP43 CHD3 CISD1 CLCA1 CLEC4M CLIC3 COA1 COMMD9 COMT COPS2 CPEB3 CR2 CROCC CSPG5 CTNND1 CYFIP2 CYP1A1 CYP2A7P1 CYTH1 DAXX DBP DCAF7 DDX3X
DDX43 DEGS1 DENND3 DFFA DHX34 DICER1 DIMT1 DKK3 DKK4 DMAC2L DNAH17 DNAJC4 DSP EED EFCAB14 EIF1 EIF2AK1 EIF3G EIF4G1 ELAVL1 ELK4 EMILIN2 EPHB1 EPO EPOR
ERAP2 FBXO11 FBXO21 FERMT2 FGF6 FGFR2 FHL2 FOXM1 GAA GAL GAPDH GBX1 GLRX3 GNPDA1 GPR137 GPR161 GRB10 GRIN1 GUCA2A H2AC8 H3C8 HBB HBQ1 HILPDA HMG20B
HOMER3 HRC HRH3 HSF4 HUNK HUS1 IGF2R IL1A IL6 JMJD6 JUN KNG1 KNL1 LINC00574 LPGAT1 LSR LYRM1 METRN MMP2 MTCL1 MYL9 MYO1F NALF2 NOSIP NPR2
NUP133 NUP210 NUP93 OPLAH OXA1L OXCT1 OXSM PCM1 PDE4DIP PEX5 PRDX6 RBM48 REEP5 RFX5 SHB SLC25A46 SMNDC1 STAT5B STXBP1 TAP2 TLR8 TM2D3 TP53BP1 TP53BP2 TRAPPC6A
TRMT5 TUBB6 UBE3C VAT1 VPS72
